Organism: Mus musculus
Source: Enrichr library HDSigDB Mouse 2021
Set type: gene signatures collected for Huntington's disease research
Resource: https://www.hdinhd.org/

Genes (69):
- Robo2 (roundabout guidance receptor 2)
- Gria2 (glutamate receptor, ionotropic, AMPA2 (alpha 2))
- Ank3 (ankyrin 3, epithelial)
- Fgf12 (fibroblast growth factor 12)
- Mdga2 (MAM domain containing glycosylphosphatidylinositol anchor 2)
- Ppp2r2b (protein phosphatase 2, regulatory subunit B, beta)
- Opcml (opioid binding protein/cell adhesion molecule-like)
- Dmd (dystrophin, muscular dystrophy)
- Nrg1 (neuregulin 1)
- Cadm2 (cell adhesion molecule 2)
- Rora (RAR-related orphan receptor alpha)
- Phactr1 (phosphatase and actin regulator 1)
- Adgrb3 (adhesion G protein-coupled receptor B3)
- Kcnq5 (potassium voltage-gated channel, subfamily Q, member 5)
- Gpr158 (G protein-coupled receptor 158)
- Lsamp (limbic system-associated membrane protein)
- Atp6v0a1 (ATPase, H+ transporting, lysosomal V0 subunit A1)
- Ralyl (RALY RNA binding protein-like)
- Kalrn (kalirin, RhoGEF kinase)
- Il1rapl1 (interleukin 1 receptor accessory protein-like 1)
- Sgip1 (SH3-domain GRB2-like (endophilin) interacting protein 1)
- Kcnd2 (potassium voltage-gated channel, Shal-related family, member 2)
- Lrfn5 (leucine rich repeat and fibronectin type III domain containing 5)
- Hs6st3 (heparan sulfate 6-O-sulfotransferase 3)
- Sgcz (sarcoglycan zeta)
- Macrod2 (mono-ADP ribosylhydrolase 2)
- Dgki (diacylglycerol kinase, iota)
- Snap25 (synaptosomal-associated protein 25)
- Strbp (spermatid perinuclear RNA binding protein)
- Tenm2 (teneurin transmembrane protein 2)
- Galntl6 (UDP-N-acetyl-alpha-D-galactosamine:polypeptide N-acetylgalactosaminyltransferase-like 6)
- Nlgn1 (neuroligin 1)
- Lrp1b (low density lipoprotein-related protein 1B)
- Nrg3 (neuregulin 3)
- Cdc42bpa (CDC42 binding protein kinase alpha)
- Nrxn3 (neurexin III)
- Mctp1 (multiple C2 domains, transmembrane 1)
- Cadps (Ca2+-dependent secretion activator)
- Kirrel3 (kirre like nephrin family adhesion molecule 3)
- Fgf14 (fibroblast growth factor 14)
- Reep1 (receptor accessory protein 1)
- Kcnip4 (Kv channel interacting protein 4)
- Csmd1 (CUB and Sushi multiple domains 1)
- Kcnma1 (potassium large conductance calcium-activated channel, subfamily M, alpha member 1)
- Ptprd (protein tyrosine phosphatase receptor type D)
- Fbxl17 (F-box and leucine-rich repeat protein 17)
- Cntnap2 (contactin associated protein-like 2)
- Enox1 (ecto-NOX disulfide-thiol exchanger 1)
- Rims1 (regulating synaptic membrane exocytosis 1)
- Rbfox1 (RNA binding protein, fox-1 homolog (C. elegans) 1)
- Sorcs1 (sortilin-related VPS10 domain containing receptor 1)
- Robo1 (roundabout guidance receptor 1)
- Cacna1c (calcium channel, voltage-dependent, L type, alpha 1C subunit)
- Gria1 (glutamate receptor, ionotropic, AMPA1 (alpha 1))
- Grid2 (glutamate receptor, ionotropic, delta 2)
- Gabrg3 (gamma-aminobutyric acid type A receptor, subunit gamma 3)
- Syt1 (synaptotagmin I)
- Lrrc4c (leucine rich repeat containing 4C)
- Sdk2 (sidekick cell adhesion molecule 2)
- Grm5 (glutamate receptor, metabotropic 5)
- Cdh18 (cadherin 18)
- Dcc (DCC netrin 1 receptor)
- Nkain2 (Na+/K+ transporting ATPase interacting 2)
- Dlg2 (discs large MAGUK scaffold protein 2)
- Dock3 (dedicator of cyto-kinesis 3)
- Cdh8 (cadherin 8)
- Hspa8 (heat shock protein family A (Hsp70) member 8)
- Grm7 (glutamate receptor, metabotropic 7)
- Lrrtm4 (leucine rich repeat transmembrane neuronal 4)

Gene set: Genes Up-Regulated In Migrating Neuroblasts Of zQ175DN Vs WT PMID32681824
Study: PMID:32681824
